XBP1 OE HUMAN GSE8562 CREEDSID GENE 87 UP
Homo sapiens, ChEA3 benchmark signatures

Content: genes that go up after a single transcription factor is knocked out, knocked down or overexpressed (GEO study)

Genes (320):
ABCG2 ABHD17B ABLIM3 ACAD8 ACOT2 ACSL1 ACYP2 ADGRG6 ADIPOR1 ADIRF ADM AGR2 AKTIP ANXA1 ANXA4 ANXA9 AP1AR APPL2 AQP3 ARF1 ARFIP2 ARID5B ARL6IP1 ARRB1 ARSJ
ASL ASNSD1 ATP5F1B ATP6V1H B3GALNT1 BAG1 BASP1 BCAS3 BCL6 BECN1 BFSP2 BLCAP BRINP2 BSG BSPRY C2CD2 CACNA1D CALCOCO2 CAST CAV1 CD55 CD9 CDK9 CEACAM6 CEMIP2
CHIC2 CITED2 CKMT1A CLDN3 CLDND1 CLIC3 CLK4 CLN3 CNOT8 COBLL1 COPG1 CYB5R4 CYP1B1 CYP26B1 CYP2J2 CYP4B1 DCTN4 DDX41 DEPTOR DHRS2 DMXL2 DNAAF11 DNAAF2 DRAM1 DTWD1
DYRK4 ECSIT EFEMP1 EHD3 EIF2B5 EIF2S3 ELF5 ENO1 ETFDH EVL FAH FAR2 FBP1 FBXO3 FCHO1 FGFR4 FOS FXYD3 FZD6 GABPB1-IT1 GALK2 GALNT12 GDI2 GLUD1 GLUD2
GNB2 GNB5 GNL3 GOLGA7 GPC5 GPD1L GPHN GPNMB GRB14 GSTM4 H2BC12L H2BC6 H2BC8 H3C10 HADH HAUS4 HDHD3 HIGD2A HLA-DRB5 HNRNPF HNRNPH2 HSPA9 HSPB8 IGFBP2 IGFBP5
IL17RB IMPA2 INHBB ITPRID2 JAM2 KAT5 KBTBD4 KCTD3 KDM3B KIF22 KIFAP3 KLF4 KRCC1 KRT15 KRT23 KRT8 KRT8P12 KYNU LAP3 LMCD1 LRIG1 LTA4H LTBP3 LYPD3 MAFB
MARCHF8 MBTPS1 MCOLN1 MFSD1 MITF MOCS2 MPHOSPH8 MRPS35 MSMB MUC1 MVD MYC MYO5C NADSYN1 NDFIP1 NDUFV1 NFYC NHERF2 NINJ1 NMD3 NMI NMRK1 NPC2 NR1H2 NR3C1
NRP1 NUCB1 NUP62CL NUS1P3 OLFML3 OSBPL9 P2RX4 PABPC4 PARP4 PCTP PDCD4 PDHX PDLIM2 PDZD2 PERP PEX11B PEX2 PGM1 PGR PGRMC1 PIEZO1 PITX2 PLBD1 PLEKHF1 PLK2
PMVK PODXL POF1B POLE3 PPIE PPM1E PPP1CA PPP2R1A PPT1 PRCC PRCP PRDM4 PRELID3B PRKD3 PRMT7 PRR15L PSAT1 PTGER4 QPRT RAB17 RAB8A RAI2 RBM22 RBM3 RET
RFC5 RFTN1 RHOB RHOBTB2 RMND1 RNF103 RNF146 RPN1 RPP25 RSL24D1 RTN2 RTN3 S100A4 S100A6 S100A7 S100P SACS SATB1 SATB2 SDC2 SELENBP1 SELENOT SERTAD3 SETP4 SGCE
SGCG SGPP1 SH3GLB2 SH3YL1 SIAH2 SLC19A2 SLC25A46 SLC26A2 SLC27A2 SLC27A6 SLC2A10 SLC35A1 SLC38A1 SLC3A2 SLC7A5 SLURP1 SMPDL3A SMS SNRNP40 SNX17 SORL1 SPDL1 SPINT2 SPOP SPTLC1
SRP54 SSBP2 STARD13 STIP1 STXBP1 STXBP2 SUCLG2 SULF1 TAF12 TBL1XR1 TCEAL1 TEX14 TEX264 TFF3 THOC6 TKFC TM7SF2 TM9SF2 TM9SF4 TMED2 TMED3 TMEM230 TMEM38B TNFRSF11B TNS3
TOMM22 TPD52 TPRA1 TRGC2 TRIM52 TSKU TSPAN3 TSPAN4 TTC39A TXNIP UAP1L1 UPK3B USP8 VDAC1 VPS51 VTN WNT2B YIPF1 ZCCHC8 ZNF302
